Organism: Homo sapiens
Source: Enrichr library RNAseq Automatic GEO Signatures Human
Set type: genes differentially expressed between conditions of a GEO RNA-seq study

Up-regulated or higher (250):
ACKR2, ACTR3C, ADCY1, AGBL4, AGPAT2, AGRN, ALDH1B1, ALDH5A1, ALDH7A1, ALG14, AMFR, ARF6, ARNT2, ASTN2, ATAD3C, ATP6V1D, BACH2, BCORP1, BICC1, BLM, BMPR1A, BMPR1B, BORCS8, BST1, BTBD7P1,
BTBD9, BTLA, C1orf198, CACNA1D, CACNG8, CCDC150, CCDC180, CCL1, CD38, CD69, CDT1, CEPT1, CERKL, CFAP263, CH17-264B6.3, CLEC7A, CLNK, CNOT6L, COL27A1, COL6A3, COPS2, CPM, CSF2RA, CTD-3105H18.18, CTLA4,
CTNNA1, CTNNB1, CTSL, CTTN, CYB561A3, CYP17A1, CYP3A43, DENND2A, DHCR24, DMGDH, DNAH7, DNAJC30, DNMT3A, DOCK5, EBI3, EIF6, EVI2A, EVI2B, EXOSC4, FAM241A, FAM74A4, FBLIM1, FBXL18, FGF23, FGFBP2,
FGFR1, FILIP1L, FOXP1, FRMD4B, FRMPD1, GCC1, GDPGP1, GNAL, GPM6A, GPR18, GPR63, GPR82, GRHPR, GSTO2, GYPC, GZMB, HAP1, HAX1, HEPACAM, HLA-DMA, HMOX1, HNRNPA1P54, HNRNPL, HSPA4L, ICA1L,
ID3, IFI6, IFT20, IGHG2, IGHG3, IGLC2, IL18, IL6R, IMPA2, INKA2, INMT, INO80B-WBP1, IRF8, IRGQ, JMJD7, KCNJ2, KCNJ3, KCNK5, LAIR2, LBH, LCMT2, LDAF1, LMOD3, LPAR4, LSM11,
MAP6D1, MARVELD2, ME2, MEIOC, MOGAT3, MPZL1, MRPS26, MT-ATP6, MT-ATP8, MTA2, MTATP6P1, MTFMT, MTRNR2L4, MYLK3, MYO10, NCALD, NEDD9, NEUROD2, NICN1, NME6, NOPCHAP1, NPM1P40, NWD1, PARD6B, PBX1,
PCDH9, PCDHGA10, PDCL, PDHA1, PGBD5, PHLPP2, PKP2, PLCE1, PLD1, POU2AF1, PPFIA1, PPFIBP1, PPIL6, PROCR, PRRG3, PTAR1, PTGIR, PTGR2, PTRH1, R3HCC1L, RAB12, RASGEF1B, RDH10, REPS2, RFC2,
RIF1, RNF168, RP11-111M22.2, RP11-176H8.1, RP11-217O12.1, RP11-325O24.5, RP11-38O23.4, RP11-44M6.3, RP11-644F5.10, RP11-848P1.9, RP11-864I4.1, RP4-569D19.5, RPLP0P6, RPS6KL1, RPSAP48, RUNDC3A, S1PR2, S1PR3, SAMD9L, SEC14L6, SENP8, SESN3, SH2D2A, SHF, SINHCAFP3,
SLC12A2, SLC14A2, SLC15A1, SLC16A10, SLC25A37, SLC52A1, SNX9, SOX4, SPACA9, SPECC1, SRCAP, SRD5A3, SRSF6, STK32C, SWI5, TAB2, TAF15, TBX6, TEDC2, TESC, TFIP11, TLCD3A, TM9SF3, TMT1A, TOMM40L,
TPP2, TRAT1, TSPAN10, TYRO3, UBE2S, UBN2, UPB1, USP8, WDR54, WFDC1, WHR1, XCL2, ZACN, ZNF121, ZNF208, ZNF268, ZNF302, ZNF382, ZNF490, ZNF500, ZNF576, ZNF667, ZNF90, ZNG1C, ZPR1

Down-regulated or lower (250):
IQGAP2, MFSD1, MTERF2, FAM156A, EMG1, XPO7, IGKC, DOCK9, NFKBIZ, PLA2G4B, FIRRM, HAPLN3, TRANK1, FBXO44, POM121, ALG2, UPP1, U2AF1, GTF2IP20, BORCS7-ASMT, MYLK, FRAT1, CAMK2G, RPL15P3, BPTF,
TMEM184B, TTC31, RUFY1, CKAP5, GBP1, ZBTB40, SRSF1, DLD, LPXN, ALS2CL, KIF16B, PXN, MYO15B, MAP2K6, ZNF577, GLYR1, BTN3A3, CH17-8C20.5, ZBED1, RP11-89K11.1, SLC25A53, SAAL1, SYTL1, PLXDC1, ZNF248,
DDX3Y, MLLT11, TRIM33, CTHRC1, MATCAP1, LZTS2, SLC12A7, IGFL2, CASP8, SLC20A1, LIME1, FGR, PNMA3, ELF4, MARF1, SEC24C, F8A1, SPIDR, MBLAC1, GRK5, GTF2H1, HEXD, AFG2B, BLMH, N4BP2L1,
RP11-619A10.1, PLCB2, CBY1, CLUHP3, PDE4B, SECISBP2, PATL1, LOXL3, ATP8B2, SPAG5, CTD-2583A14.11, TMTC4, AHNAK, SLC26A11, WASH2P, SH3YL1, UBAP1, NRN1L, DIDO1, SLFN5, LENG9, ESPN, PARP8, NIBAN1, S100A10,
GLUL, DYNLRB2, AL136097.1, RAB10, HELZ2, TAP2, AKAP17A, NCAPD2, PI4KAP1, LDLRAP1, TMEM198B, BEX3, KLF13, MSL1, GCSAM, SNED1, ADAM8, JUND, IQSEC1, HSPA1L, ARRDC1, CD200R1, AP003419.11, NOD2, KLHL5,
CTD-2574D22.6, ZNF354B, LPCAT4, CTR9, WWC3, ZNF513, IL11RA, TMEM43, DTX3, EPM2A, MLH1, ERP27, IRF2, AOAH, APBB1IP, RP11-561B11.2, CEBPD, MYCBP2, NLRC3, BAZ2A, H2AC6, SAMHD1, SSBP4, AMY2B, SELENOO,
THEMIS, RIOX2, SPINK2, BTN3A2, ANO10, KIZ, SP2, GLMN, RING1, RASSF5, TMEM200B, CMTM7, NELL2, KYAT1, MDN1, STK38, NOL11, HERC2P2, IFT80, RRP7BP, TRMT61B, MTRR, CLDND1, CDC40, PBX4,
VPS72, FBXO3, KIDINS220, CYB5R4, KCTD7, KLF2, ACAP3, ADHFE1, RNF44, ARL4C, TRAF3IP3, HSDL2, RP11-411B6.6, PRC1, ELP1, ADNP, ADORA2A, AKTIP, PDE7A, BIN2, RDH5, POFUT2, CECR7, SNTB1, SMIM11,
SNRNP70, GCLC, GBP3, PRKY, ATP11B, ARHGAP18, HAUS7, BCRP3, KANSL2, GSTM1, DCK, RORA, SIAH1, TMEM63A, RP4-800G7.2, LASP1, GDAP1, PPP1R21, RPL38P4, NBPF14, FAM120B, DPP4, HOXB3, PSME3, RANBP9,
IMPDH1, PLXND1, LST1, PGRMC1, PAQR8, MLLT1, SORBS3, AMT, PDHX, CTD-2161E19.1, ANKRD55, PPP2R2B, AKAP13, GZMA, NBPF12, DNAJC19P9, RP11-435I10.4, FAM157A, RP11-124L9.1, MVK, TINF2, SDAD1, MTMR12, TRAK1, STX10

Set: Mir-21 Antagonism Helper Abrogates GSE153287 1
Study: GSE153287
